# Balsalazide (sodium hydrate)_C32

Organism: Homo sapiens
Source: Harmonizome dataset Tahoe Therapeutics Tahoe 100M Perturbation Atlas
Set type: drug perturbation
Association: gene-drug perturbation associations by differential expression of gene following drug perturbation
Measurement: gene expression by RNA-seq

Balsalazide (sodium hydrate) perturbation in C32 cell line (Tahoe Therapeutics)

Increased expression (100):
- NDRG1 (N-myc downstream regulated 1)
- IGFBP3 (insulin like growth factor binding protein 3)
- GBE1 (1,4-alpha-glucan branching enzyme 1)
- ESYT2 (extended synaptotagmin 2)
- COPA (coat protein complex I subunit alpha)
- NBAS (NBAS subunit of NRZ tethering complex)
- P4HB (prolyl 4-hydroxylase subunit beta)
- KMT2C (lysine methyltransferase 2C)
- FMNL2 (formin like 2)
- FN1 (fibronectin 1)
- BHLHE40 (basic helix-loop-helix family member e40)
- PTK2 (protein tyrosine kinase 2)
- P4HA1 (prolyl 4-hydroxylase subunit alpha 1)
- PLOD2 (procollagen-lysine,2-oxoglutarate 5-dioxygenase 2)
- HSPA5 (heat shock protein family A (Hsp70) member 5)
- FYN (FYN proto-oncogene, Src family tyrosine kinase)
- CABIN1 (calcineurin binding protein 1)
- TMEM178B (transmembrane protein 178B)
- HIVEP3 (HIVEP zinc finger 3)
- HSP90B1 (heat shock protein 90 beta family member 1)
- UBR5 (ubiquitin protein ligase E3 component n-recognin 5)
- CD109 (CD109 molecule)
- PRELID2 (PRELI domain containing 2)
- ASPH (aspartate beta-hydroxylase)
- KMT2E (lysine methyltransferase 2E (inactive))
- VEGFA (vascular endothelial growth factor A)
- TAC4 (tachykinin precursor 4)
- NLGN1 (neuroligin 1)
- FLNB (filamin B)
- RBPJ (recombination signal binding protein for immunoglobulin kappa J region)
- ATXN1 (ataxin 1)
- FNDC3B (fibronectin type III domain containing 3B)
- SETBP1 (SET binding protein 1)
- KIRREL1 (kirre like nephrin family adhesion molecule 1)
- IMMP2L (inner mitochondrial membrane peptidase subunit 2)
- MACF1 (microtubule actin crosslinking factor 1)
- ZMIZ1 (zinc finger MIZ-type containing 1)
- GPC6 (glypican 6)
- MARK3 (microtubule affinity regulating kinase 3)
- HELZ (helicase with zinc finger)
- ATP1A4 (ATPase Na+/K+ transporting subunit alpha 4)
- RNASE12 (ribonuclease A family member 12 (inactive))
- LEF1 (lymphoid enhancer binding factor 1)
- ITGB3 (integrin subunit beta 3)
- HIVEP2 (HIVEP zinc finger 2)
- PDIA4 (protein disulfide isomerase family A member 4)
- CTTNBP2 (cortactin binding protein 2)
- IGFBP5 (insulin like growth factor binding protein 5)
- MAML3 (mastermind like transcriptional coactivator 3)
- UAP1 (UDP-N-acetylglucosamine pyrophosphorylase 1)
- PPFIA4 (PPFI scaffold protein A4)
- SND1 (staphylococcal nuclease and tudor domain containing 1)
- PTPRM (protein tyrosine phosphatase receptor type M)
- PFKFB4 (6-phosphofructo-2-kinase/fructose-2,6-biphosphatase 4)
- HILPDA (hypoxia inducible lipid droplet associated)
- TBC1D22A (TBC1 domain family member 22A)
- YWHAG (tyrosine 3-monooxygenase/tryptophan 5-monooxygenase activation protein gamma)
- RCOR1 (REST corepressor 1)
- APLP2 (amyloid beta precursor like protein 2)
- UBASH3B (ubiquitin associated and SH3 domain containing B)
- MGAT5 (alpha-1,6-mannosylglycoprotein 6-beta-N-acetylglucosaminyltransferase)
- NUP58 (nucleoporin 58)
- CALR (calreticulin)
- CTBP2 (C-terminal binding protein 2)
- PHF21A (PHD finger protein 21A)
- FOSL1 (FOS like 1, AP-1 transcription factor subunit)
- NOTCH2 (notch receptor 2)
- TRIM2 (tripartite motif containing 2)
- SSBP3 (single stranded DNA binding protein 3)
- EEF2 (eukaryotic translation elongation factor 2)
- CDC73 (cell division cycle 73)
- MCL1 (MCL1 apoptosis regulator, BCL2 family member)
- DDX41 (DEAD-box helicase 41)
- RBFOX2 (RNA binding fox-1 homolog 2)
- GLS2 (glutaminase 2)
- ZSWIM6 (zinc finger SWIM-type containing 6)
- SMAD3 (SMAD family member 3)
- PKM (pyruvate kinase M1/2)
- SRRM2 (serine/arginine repetitive matrix 2)
- UBA6 (ubiquitin like modifier activating enzyme 6)
- PDK3 (pyruvate dehydrogenase kinase 3)
- ZNF638 (zinc finger protein 638)
- NEDD4 (NEDD4 E3 ubiquitin protein ligase)
- CLMN (calmin)
- ANO6 (anoctamin 6)
- DST (dystonin)
- HSPG2 (heparan sulfate proteoglycan 2)
- ATP2B4 (ATPase plasma membrane Ca2+ transporting 4)
- PICALM (phosphatidylinositol binding clathrin assembly protein)
- MSN (moesin)
- BNIP3L (BCL2 interacting protein 3 like)
- SMG1 (SMG1 nonsense mediated mRNA decay associated PI3K related kinase)
- PDIA3 (protein disulfide isomerase family A member 3)
- ASCC3 (activating signal cointegrator 1 complex subunit 3)
- PHLDA1 (pleckstrin homology like domain family A member 1)
- PTPN14 (protein tyrosine phosphatase non-receptor type 14)
- OSBPL10 (oxysterol binding protein like 10)
- ENO2 (enolase 2)
- UTRN (utrophin)
- FAT1 (FAT atypical cadherin 1)

Decreased expression (100):
GAPDH, IFI16, VIM, SERPINE2, FMN1, ACTG1, MT2A, TNNC1, TMSB10, IER3, COL19A1, S100A6, NPC1, HLA-B, TPT1, RPLP1, DCT, TM4SF1, LOC112694756, HMCN1, A2M, NAMPT, NCOA7, SLC25A36, ARPC2,
MT1X, ARL6IP1, ARPC1B, PDE10A, IFI6, FRMD4A, BRAF, VCL, HIF1A, CALD1, RAD21, ICAM1, LMNA, ZMYND8, PGK1, RRBP1, ST3GAL6, PTPN12, NUCKS1, OXR1, WSB1, RPLP0, CAVIN1, MTPN, CD59,
RHOJ, BACE2, MAP3K2, FRMD5, CD63, ZKSCAN1, GNAS, OSMR, RPL12, NAV3, ARHGAP5, SYPL1, LGALS1, ARFGEF2, INPP5F, MARCKS, PLCB1, RHOBTB3, NAP1L1, ANKRD28, TNFRSF19, RPL34, CAPZA2, WWTR1, DUSP6,
RPL19, S100A10, VDAC1, MYL12A, IFITM1, RPL30, LUC7L2, RTN4, RPS8, BZW1, GSN, ST13, IFITM3, RPL26, HLA-E, RPL35A, RPS19, CRYBG1, DCBLD2, EHBP1, MTDH, YBX3, RPS12, RPS6KA3, HNRNPD
